# Transcription-Dependent Self-Renewal Factor U2Af1 GSE119700 6

Organism: Homo sapiens
Source: Enrichr library RNAseq Automatic GEO Signatures Human
Set type: genes differentially expressed between conditions of a GEO RNA-seq study

Up-regulated or higher (250):
MOV10L1, C1orf21, STC2, ST8SIA3, TDRD5, GABRP, WDR74, PIP5K1A, WDR72, PRKAA2, MDGA2, ZNF251, CTSF, OLFML3, SACK1A, NDRG1, RP11-228M15.1, PCDHA6, TMSB15A, UVRAG, ZNF619, CREB3L4, ID2, RPL36AP53, FEZF1,
STC1, DHRS3, PPP1R15B, TARS2, DENND4B, LITAF, CA8, NIPSNAP3A, PAM, PI15, SOX13, THRB, PLAAT5, PLLP, MIF, RBM46, CIART, HTR1D, RP11-240B13.2, HLA-A, NFATC4, PAN2, NANOGP8, CAT, WTAPP1,
PRKAB2, NEK7, GRIN2D, VPS45, FHL1, TDRKH, RP11-1277A3.2, CCDC144NL, CER1, H1-0, FST, STOM, EDIL3, CDKN1B, ZC3H6, DPEP3, SLC16A12, PLEKHG4, VIM, UHMK1, PWWP3B, KLHL12, CRYAB, FGF4, ONECUT2,
TAP1, HECA, ZNF878, BEX5, CYP26A1, C3, RP11-1023L17.2, PLAAT3, HAUS4, BTBD8, DUT, PTCHD3P1, HYDIN2, H2AC19, SMOC2, SPOCK3, ZMYM1, ENO2, FAM20B, RGS14, PRUNE1, PKIB, RP11-564D11.3, SPATA18, KIF21B,
TBC1D23, KDM5B, ANKRA2, POLH, CPSF1P1, CRIP3, KLHL24, RP11-561N12.8, PSMB8, SNX27, TRIM4, BTN3A1, MTLN, HYDIN, FNIP1, ERVV-2, APH1A, ACP6, XPR1, AACSP1, HPS3, SCG5, FRG1CP, RP11-1415C14.3, GPAT2,
SLC5A4, HAPLN1, DHTKD1, PKDCC, CDKN1A, OC90, LINC02693, TRMT1L, RP11-510M2.4, QNG1, TUBB2A, INPP5J, PCDHGA11, ATP8B2, ESYT2, MME, GALNT3, TCEAL2, LGALS1, RP11-21I4.3, OSGEPL1, MEIOB, IGFBP5, RP11-562I5.1, RUSF1,
TNFSF11, CTD-2331H12.5, LAMC1, KLK8, POTEF, RNPEP, RRAGD, ZYG11A, SLC6A15, ZMAT1, CEP44, PRODH, PTCH2, BHLHE40, TSTD1, ABHD12B, AC074141.3, HHLA1, CKB, CERS2, C5orf58, PMEL, FRMPD4, PEDS1-UBE2V1, ZC3H11A,
FLRT3, LLNLF-191C12.1, RNASEH1P1, NIPA1, SPINT2, ZNF560, CREBRF, ARFGAP3, ENPP5, EDEM2, ACSS2, CAPG, ZNF717, PCDHB18P, CRABP2, GATA6, LTAP1, S100A10, FAM24B, ERBB4, SERPINB5, ZNF736, ANG, RIMS3, CTCFL,
MAOA, BDNF, RPL18, ZNF354B, HNRNPA1P27, TRIM60P18, DDX25, BTN3A3, BTG2, GSTT2B, DMXL2, EFNA3, FAT4, RP11-96A1.4, LYPD6, PCSK9, DDIT4, IFITM1, ATL3, RFX5, DSTYK, ARNT, ARL8A, TMEM9, ZMAT3,
ZBTB41, AC090774.2, SULT1A4, CCNA1, OVGP1, CTSK, LAMC2, MMP3, BOLA1, FBP2, HLTF, NSUN7, STMN2, LHX4, ZBED8, RUMY3, DDX59, GATAD2B, RP11-561N12.1, PTPDC1, QSOX1, ATP2B4, PHYH, ABL2, PTH1R

Down-regulated or lower (250):
ABCA1 AC003006.7 AC006116.20 AC009299.4 AC012513.4 AC024162.2 AC069368.3 AC141586.5 ACTA1 ADAMTS1 ADCY6 AKT1S1 AL358113.1 AL365181.1 ALKBH8 ANK2 ANKHD1-EIF4EBP3 ANKRD11 ANKRD33B ANP32B AP000275.65 APOB ARF3 ARHGAP18 ARNT2
ATP8B1 BAG1 BCL2L2-PABPN1 BNIP3P28 BNIP3P31 BNIP3P36 BRINP1 BZW1P2 C22orf46P CACNB3 CCDC141 CCDC152 CCDC177 CCDC86 CCN2 CCNE2 CCSAP CDH4 CDK11B CFAP44 CFAP95 CH507-9B2.4 CHGA CHRNB4 CLEC11A
CLEC4E CLSPN COL2A1 CPT1B CRYM CTC-281F24.5 CTC-487M23.8 CTD-2535L24.2 DDX23 DHFR DNAH9 DNAJC2 DOK1 DOK3 DUSP6 EBF2 EDNRB EMX1 EPOP ERG FABP5P7 FAM111B FAM3C2P FAR2P4 FBN2
FDPSP7 FGF12 FOXC1 FOXL2 FRMD4A FUS FZD2 GABBR1 GCNT4 GDAP1 GLI4 GLRA1 GNRHR2P1 GPATCH4 GPC1 GPS2 GSTM1 H3C4 H4C6 HAS3 HDAC7 HNMT HNRNPA1P29 HNRNPA1P49 HNRNPA2B1
HNRNPH3 HNRNPM HOXB13 HSPA5 INPP4B ITGA9 ITGB1P1 ITGB8 JRK KANSL2 KAT6B KLHDC7A L1TD1 LOXL3 LRP10 LRRC17 LRRC37A4P LRRC4 MACROH2A1 MACROH2A2 MINDY4 MIR9-1HG MMP2 MOXD1 MT-ATP8
MT-CYB MT-ND1 MT-ND3 MT1E MTND1P19 MTND1P9 MTND5P11 MTRNR2L1 MTRNR2L11 MTRNR2L12 MTRNR2L6 MTRNR2L8 MYD88 MYH2 NASP NCAM1 NCOA5 NEFH NEFM NES NFE2L3 NIPAL4 NLRP7 NNAT NOP14
NUCLEOLIN NUTM2D NXPH2 PAF1 PAX7 PAX8 PDE10A PDE3B PDE4B PLXNA4 PM20D1 PNN PREX2 PRICKLE1 PRSS12 PSMC5 PUS7L RAB26 RBM19 RGPD1 RGPD2 RGS5 RIMBP3 RND3 RNF24
RORB RP1-228P16.1 RP11-1275J23.3 RP11-134F2.8 RP11-385M4.3 RP11-641D5.1 RP11-686D22.3 RP11-686D22.7 RP4-613B23.5 RPAP3 RPL35AP30 RPS20P22 RRBP1 RTL5 RYR2 RYR3 SAFB SAFB2 SAMD15 SCB-64M4.1 SCG3 SCUBE3 SEMG1 SENP1 SERPING1
SFRP1 SIX6 SLC24A3 SLFN12 SLFN13 SLTM SMIM10L1 SPACA6 SULF2 SYT3 TAF3 TBX1 TBX15 TBX22 TBX5 TCF7 THBS3 TM4SF18 TMEM161B TMEM229A TMEM26 TMT1A TNS2 TOE1 TRMT6
TSPAN18 TTC23L TTN UHRF1 USP41P UTP14A VIPR2 VIT VN1R87P VWC2 WNT5A YJEFN3 ZBTB32 ZC3H13 ZFP91-CNTF ZNF208 ZNF257 ZNF280B ZNF300 ZNF558 ZNF596 ZNF618 ZNF676 ZNF728 ZNF729

Study: GSE119700
